Organism: Homo sapiens
Source: Harmonizome dataset Carcinogenome Chemical Perturbation Carcinogenicity Signatures
Set type: small molecule perturbation
Association: gene-small molecule perturbation associations by differential expression of gene following small molecule perturbation
Measurement: gene expression by L1000 assay

Increased expression (64):
- ABL1 (ABL proto-oncogene 1, non-receptor tyrosine kinase)
- RELB (RELB proto-oncogene, NF-kB subunit)
- SMIM40 (small integral membrane protein 40)
- PPARG (peroxisome proliferator activated receptor gamma)
- STK10 (serine/threonine kinase 10)
- PACSIN3 (protein kinase C and casein kinase substrate in neurons 3)
- ZNF589 (zinc finger protein 589)
- DLK1 (delta like non-canonical Notch ligand 1)
- ST6GALNAC4 (ST6 N-acetylgalactosaminide alpha-2,6-sialyltransferase 4)
- EPN2 (epsin 2)
- DPM2 (dolichyl-phosphate mannosyltransferase subunit 2, regulatory)
- CCNA1 (cyclin A1)
- CCP110 (centriolar coiled-coil protein 110)
- BCL3 (BCL3 transcription coactivator)
- CDK19 (cyclin dependent kinase 19)
- GTF3C5 (general transcription factor IIIC subunit 5)
- SGPP1 (sphingosine-1-phosphate phosphatase 1)
- FPGS (folylpolyglutamate synthase)
- SMPD2 (sphingomyelin phosphodiesterase 2)
- P4HTM (prolyl 4-hydroxylase, transmembrane)
- FXN (frataxin)
- UBE2M (ubiquitin conjugating enzyme E2 M)
- TRPM4 (transient receptor potential cation channel subfamily M member 4)
- TMX2 (thioredoxin related transmembrane protein 2)
- EHMT1 (euchromatic histone lysine methyltransferase 1)
- MYLK3 (myosin light chain kinase 3)
- COL6A1 (collagen type VI alpha 1 chain)
- TPRA1 (transmembrane protein adipocyte associated 1)
- NEFH (neurofilament heavy chain)
- IGF2BP3 (insulin like growth factor 2 mRNA binding protein 3)
- PCM1 (pericentriolar material 1)
- FOXA2 (forkhead box A2)
- POPDC2 (popeye domain cAMP effector 2)
- CDK9 (cyclin dependent kinase 9)
- COL6A2 (collagen type VI alpha 2 chain)
- CEP57 (centrosomal protein 57)
- MYO19 (myosin XIX)
- RALGPS1 (Ral GEF with PH domain and SH3 binding motif 1)
- POGLUT2 (protein O-glucosyltransferase 2)
- DDX42 (DEAD-box helicase 42)
- MVB12B (multivesicular body subunit 12B)
- UXS1 (UDP-glucuronate decarboxylase 1)
- PRKCE (protein kinase C epsilon)
- TRPC4AP (transient receptor potential cation channel subfamily C member 4 associated protein)
- TRPC4 (transient receptor potential cation channel subfamily C member 4)
- ISOC2 (isochorismatase domain containing 2)
- PRRC2B (proline rich coiled-coil 2B)
- UBASH3A (ubiquitin associated and SH3 domain containing A)
- F2RL2 (coagulation factor II thrombin receptor like 2)
- RBM38 (RNA binding motif protein 38)
- ODF2 (outer dense fiber of sperm tails 2)
- HOXD11 (homeobox D11)
- MAPK9 (mitogen-activated protein kinase 9)
- COL9A3 (collagen type IX alpha 3 chain)
- PSME3IP1 (proteasome activator subunit 3 interacting protein 1)
- COX4I1 (cytochrome c oxidase subunit 4I1)
- GALT (galactose-1-phosphate uridylyltransferase)
- ABCA6 (ATP binding cassette subfamily A member 6)
- PIGN (phosphatidylinositol glycan anchor biosynthesis class N)
- CCDC88A (coiled-coil and HOOK domain protein 88A)
- HERC2 (HECT and RLD domain containing E3 ubiquitin protein ligase 2)
- ABCG1 (ATP binding cassette subfamily G member 1)
- RIPOR1 (RHO family interacting cell polarization regulator 1)
- ITPA (inosine triphosphatase)

Decreased expression (71):
- MSMO1 (methylsterol monooxygenase 1)
- PLK2 (polo like kinase 2)
- KRT7 (keratin 7)
- DYNLT3 (dynein light chain Tctex-type 3)
- PLS1 (plastin 1)
- LAP3 (leucine aminopeptidase 3)
- S100A8 (S100 calcium binding protein A8)
- ZDHHC6 (zDHHC palmitoyltransferase 6)
- AKR7A2 (aldo-keto reductase family 7 member A2)
- CRK (CRK proto-oncogene, adaptor protein)
- DNAJA3 (DnaJ heat shock protein family (Hsp40) member A3)
- LMO2 (LIM domain only 2)
- DUSP6 (dual specificity phosphatase 6)
- DUSP4 (dual specificity phosphatase 4)
- ARPP19 (cAMP regulated phosphoprotein 19)
- DDOST (dolichyl-diphosphooligosaccharide--protein glycosyltransferase non-catalytic subunit)
- MYT1 (myelin transcription factor 1)
- COA7 (cytochrome c oxidase assembly factor 7)
- OAT (ornithine aminotransferase)
- XAF1 (XIAP associated factor 1)
- MAP2K1 (mitogen-activated protein kinase kinase 1)
- SCYL3 (SCY1 like pseudokinase 3)
- AKR7A3 (aldo-keto reductase family 7 member A3)
- SELL (selectin L)
- GBP2 (guanylate binding protein 2)
- E2F6 (E2F transcription factor 6)
- IFI30 (IFI30 lysosomal thiol reductase)
- STN1 (STN1 subunit of CST complex)
- ATP6V0C (ATPase H+ transporting V0 subunit c)
- CSRNP2 (cysteine and serine rich nuclear protein 2)
- COX7A2L (cytochrome c oxidase subunit 7A2 like)
- CLOCK (clock circadian regulator)
- TTC4 (tetratricopeptide repeat domain 4)
- CALCOCO2 (calcium binding and coiled-coil domain 2)
- SUGCT (succinyl-CoA:glutarate-CoA transferase)
- KRT19 (keratin 19)
- CXCL9 (C-X-C motif chemokine ligand 9)
- GNS (glucosamine (N-acetyl)-6-sulfatase)
- LDHC (lactate dehydrogenase C)
- EPS8 (EGFR pathway substrate 8, signaling adaptor)
- HEATR1 (HEAT repeat containing 1)
- BST2 (bone marrow stromal cell antigen 2)
- SERGEF (secretion regulating guanine nucleotide exchange factor)
- APOL6 (apolipoprotein L6)
- GLUL (glutamate-ammonia ligase)
- AK4 (adenylate kinase 4)
- INSIG2 (insulin induced gene 2)
- EMC6 (ER membrane protein complex subunit 6)
- EIF3I (eukaryotic translation initiation factor 3 subunit I)
- MED28 (mediator complex subunit 28)
- XKR8 (XK related 8)
- SKAP2 (src kinase associated phosphoprotein 2)
- WDR37 (WD repeat domain 37)
- PIGV (phosphatidylinositol glycan anchor biosynthesis class V)
- ACTR3B (actin related protein 3B)
- KIF3B (kinesin family member 3B)
- WASF2 (WASP family member 2)
- CAP1 (cyclase associated actin cytoskeleton regulatory protein 1)
- PLAAT4 (phospholipase A and acyltransferase 4)
- DRC11 (dynein regulatory complex subunit 11)
- ASB13 (ankyrin repeat and SOCS box containing 13)
- PNPO (pyridoxamine 5'-phosphate oxidase)
- FUT3 (fucosyltransferase 3 (Lewis blood group))
- GRN (granulin precursor)
- RNF34 (ring finger protein 34)
- NHERF1 (NHERF family PDZ scaffold protein 1)
- ZXDC (ZXD family zinc finger C)
- PCBP1 (poly(rC) binding protein 1)
- FCGR1A (Fc gamma receptor Ia)
- TNFSF10 (TNF superfamily member 10)
- SLC6A14 (solute carrier family 6 member 14)

Gene list: CRCGN015_MCF10A_48H:D24
n,n-dimethyl-n'-[3-(trifluoromethyl)phenyl]urea 10.73 um perturbation at 48 h in MCF10A (Carcinogenome)
